# BRD-K19965080

Organism: Homo sapiens
Source: Harmonizome dataset LINCS L1000 CMAP Chemical Perturbation Consensus Signatures
Set type: small molecule perturbation
Association: gene-small molecule associations by differential expression of gene following small molecule perturbation
Measurement: gene expression by L1000 assay

Increased expression (215):
GAMT, NDUFA3, NAA10, VPS52, OXT, UROS, FLRT2, SIRT5, TNNT3, NDUFS7, ECHS1, PSMB10, TBCC, BST2, PRDX2, FAM3A, DLGAP5, CCDC28B, TLL2, ANK1, SLC10A3, TBCCD1, TNNI2, LAGE3, UROD,
MRPL2, RTL8C, PLEKHF1, SDHAF1, USP5, SLC12A8, BABAM1, TNNT1, TNFSF4, CAV3, IDH3G, GET3, AURKAIP1, TRIM32, SRD5A3, C11orf68, MYL6B, MYL9, HSD17B8, FAM174C, TMEM115, GSDMD, TIMM17B, DUSP13B, ALKBH4,
UBL4A, ACOT8, MSRB2, AK1, CPT2, SERPINA1, MRPL28, FXR2, TSEN34, HAX1, EMC6, TAX1BP3, FRS3, SAA3P, SOCS3, DTYMK, ARL6IP4, ZNF576, POLR3B, CACNA1S, RNF5, MILR1, CINP, HEMK1, NUDCD3,
NHP2, FKBP2, RYR1, CXCR2, LSM4, CSF3, DHPS, KLHDC3, FPR1, LYPD1, RTL8A, MIIP, NDUFA8, PFN1, ALG3, TMEM39B, KLF1, PQBP1, HBD, URM1, HAAO, PDLIM1, GCNT4, TRMT61A, MRPS15,
ARPC1B, ST7L, P3H3, EPHX1, H2BC15, TACO1, NDUFB7, LARS1, UQCRC1, PSME2, CPTP, NCKIPSD, PKD1L1-AS1, TMEM187, SPINT1, LGALS14, THAP3, TNNC2, FARS2, PSME1, GJB1, DRAP1, DNASE2, NNMT, ANKRD2,
BTN3A1, PNPLA3, GUCY1A1, APEH, FANCA, TEAD4, DPT, NUDT1, VKORC1, CREB3L1, APOA1, ERI3, FAM50A, TRIP10, COMMD4, MECR, THYN1, BCL2L1, NUBP2, BCAT2, MYO19, PREB, CLDN16, SSNA1, CNKSR1,
PTGFR, MMP2, MYH2, MYBPC2, FIS1, CA11, H2BC12, RRAS, G0S2, ZNF76, POLD2, JTB, PPID, HSPA1A, CUTA, PIMREG, RDH14, WDR70, TMEM222, DNAJC12, ARL2, CCDC85B, ELP5, PHF20, LSM7,
PDZD7, NDUFB11, MEA1, HDHD3, KRTAP1-1, FZD8, BRSK2, PSMB9, AGBL5, RAD51D, RFXANK, KCNK15, PLLP, MPG, SSR4, C1orf50, BTN3A3, RNASEH2A, CKM, SYNPO2L, IL37, BYSL, H2BC11, ATG101, MGMT,
TASL, RABEPK, CXCL2, YARS2, MSRB1, MOSPD3, ICAM2, PUS3, NENF, IL1B, C1orf216, C1orf174, NDUFS8, NABP2, SOD3

Decreased expression (253):
RO60 USP16 USP34 RPGR RAB3GAP2 ADNP2 ZNF43 FAT1 SEC63 MAP3K1 ITPR1 PDE8A CA5B MAN1A2 ROCK1 GNE BRWD1 TASOR2 BCLAF1 PSME4 RPS6KB1 EZR DDX21 ZNF107 FAM184A
AKAP13 TAOK3 KTN1 ANKRD12 OGA VPS13D SNX1 NACA EML4 SF3B1 IGFBP5 FGD6 RBM26 AHNAK SLC20A2 MYO1B IDE NBPF10 RNF38 CALCOCO2 CCL14 CES3 MYO10 EP400 GABPA
EGLN3 ZNF273 GOLIM4 WDR55 HSP90AA1 TPR PTPN12 TRIP12 CABIN1 ENTREP1 ATP1B3 ANKHD1 MAPK1 DYNC2H1 SLC39A6 MATR3 RALGAPB LRRC8B CELF1 TMEM135 ASPH NINL RGP1 ZC3HAV1 DIP2C
MYO5A TCF7L1 BZW1 KPNA6 PNN RANBP2 LUZP4 SEC24B CORO7 RFX7 ATRX AFF4 DDX3X DNAJC10 LRRFIP1 RBM25 PPP6R3 SWAP70 CEP350 SCAPER ABCA1 AKAP9 ARHGAP32 AFF1 PANK3
GGA2 LARP7 GSPT1 LAMA1 SREK1 BAZ1A PRKDC PHKA1 EEF1A1 AGBL2 IFNA10 PSMD12 DNAI4 ST3GAL5 CNTNAP1 SON CHD7 GNA13 THSD7A SRPK2 PEX1 SPP1 PIKFYVE CANX DDX5
IFT88 GPD2 SMC6 GJA1 PCMTD2 DNMT1 MAPRE2 NCOR1 NSUN6 USP9X ZNF85 CCNT2 ZNF507 PHLPP2 CREB3L2 AP3B1 GNA14 ANGPTL4 ATAD2B DCLK1 SMARCA5 PPP4R3A LRP2BP PACRG CFAP44
SDCBP SPAG9 KNTC1 GTF2H2B GIT2 MAN2A1 ZNF195 TULP4 HSPA9 SLC7A1 SLC23A2 SCP2 ARNT2 KDM5B TLK1 PHLPP1 CAPRIN1 SETX NOLC1 PTPRK PLCH1 NOL9 DDX18 SCAF4 ZNF253
USP47 MYCBP2 SHANK2 MID2 DCT KIDINS220 ELK4 WEE1 SIDT1 NPAS3 CSGALNACT1 VAMP7 ZNF281 RNF138 PDS5B IKBKB PI15 CDC42SE1 GOLGA4 TJP1 ZNF529 IRS2 PROSER1 PGAP1 GABRB1
TOX3 METTL3 IGSF3 UBR5 NEK11 CLIP1 ZNF432 REV3L CD163 U2SURP MFSD6 NFX1 NBEA TSGA10 VANGL1 TTC19 SUPT16H AHCYL1 TMEM131 IKZF2 RPS3A ZNF654 GPATCH8 FNDC3B UTY
PDE3B TAX1BP1 ATP2C2 ALK TMEM248 RBMS2 CLCA1 BTAF1 DGKD DZIP1 TMOD3 CTNNA1 UBXN4 CREBZF EIF6 ZFR ARHGAP12 CACNB2 RHPN1-AS1 FNBP1L LRP8 ZC3H13 IPO7 RPS11 TCERG1
ZBTB35 ZNF93 MAP3K9
